Gene list: GSE226249 2 V 6 PIRFENIDONE HUMAN
Species: Homo sapiens
Database: Enrichr library RummaGEO DrugPerturbations 2025
Study: GSE226249
Set type: genes differentially expressed after treatment with a drug or compound
Resource: https://rummageo.com/

Up-regulated or higher (523):
INSIG1 UBFD1 PLXNC1 PRELP TTC8 SMPDL3A ZHX2 TSC22D3 STOX2 CRTAP CDPF1 YPEL5 KIZ APP TBC1D2B DNAJC18 CYRIA TRIM5 DAPK1 HSD17B7 TPT1 MCC PBX1 KDM5D SFTPA2
RND2 ORAI3 H2BC21 CCDC69 PTDSS1 IGDCC4 BDH2 LDB2 BAZ2B ZNF521 TP53INP1 ANGEL1 CPXM2 RAB5B NTPCR SQLE BMERB1 PSME1 RHOJ SLC14A1 CERS4 FMO5 FAM171B NDN IFIH1
SCD5 MXI1 ABCA6 TLE1 PLEKHH2 RGCC CD63 RPS4Y1 TENM4 IL6R EZH1 GBP2 RGS5 NOVA1 LAMA2 WASF3 RNASEL ENPP2 OMG ZNF425 EIF4B SWT1 MYO1D ATXN7L1 SH3PXD2B
ERMAP ZNF367 PKIG EIF3L GPRC5B C14orf132 LYST ISCU ZMAT3 PEX5 MSMO1 MAF RPS11 VWA5A DHCR7 KDM5B PDE1A ENTPD1 ANKRD33B BTBD19 ZNF287 OLFML1 CYFIP2 ALDH1A1 CORO2B
DENND2D TIMM10B TCP11L2 ACVRL1 ZNF606 PLSCR4 ADAM33 TMEM98 SERPING1 CYP4V2 ARHGAP6 EHD3 GYPE FAM110B PRKG1 PIK3IP1 CD9 LPCAT3 TMEM35A MAFB PSMB9 RRAGB NPRL2 NEK8 SNRPN
BEND6 RPS14 SQOR ALAS1 RAB7B EIF2D FTH1 PREX1 BMF KLHL24 ACD CTSS SLC2A12 CCNG1 SESN3 CSF3 ZNF667 FAXDC2 VEGFD POLI TRPS1 GSDME MIMS2 HBP1 DTNA
S100B ZNF578 STX3 TRIM2 CD36 COL14A1 TOGARAM1 SPRY1 FMO3 RNF130 YPEL2 ERCC5 DRAM1 NFKB1 TNFRSF1B PHYKPL PROS1 INKA2 PRKCSH FOXO4 RPL31 PNRC1 TSC22D1 NEO1 TGM2
HMG20A QPRT ADH1B MMAB RWDD2A TMT1A TSPYL2 CBX7 TNFRSF21 VSTM4 NMRK1 FIBIN TPST1 MANBA RAB3IL1 SNX29 UTY DHCR24 FYN SLC7A7 ING4 ZFP36L2 HMGCR LMBR1 VAT1
GPC6 CA12 PDZRN3 PPFIBP2 SPATA18 GAS1 ADH1C ZNF251 SELENOP CCND2 ZFC3H1 SLC40A1 TRIM22 FBXO32 MAPRE2 PDPN GDF10 MASP1 PHF21A ANGPTL2 INSYN2A IFT38 MTA3 FAM20A TMEM140
ZFYVE21 TLR4 MXRA5 EFHC1 PCDH18 FER1L6 NFKBIZ TNFRSF19 ACSF2 CCL11 CLCN6 FDPS C1S USF3 IL1R1 NSG1 ABAT IGSF10 CTDSP2 OLFML2A TBCK ITGB8 LURAP1L TNFRSF10B SLC9A9
EEF1A1 PLEKHM3 RPL15 WDR59 RBPMS IL16 SAP30L SOBP CYP1B1 SLC35E2B NBR1 HEPH NATD1 RPL12 LAMA4 MAP1LC3B2 FMNL1 SCG5 HEXA CLIC6 CCL8 GADD45A TSPAN9 CD83 CPE
VPS13B KIAA0513 SQSTM1 VAT1L SH2D6 SREBF2 IGBP1 PDPR LRIG1 WWOX NXPH3 FMOD ZFYVE1 ARMCX1 SLC39A8 NEK9 NCOA1 CTSL ACACA CYB5D2 TBC1D20 NIPAL2 DDB2 ZNF229 CREBRF
ZNF516 LSAMP TMEM119 LITAF GABARAP CYBRD1 ZNF160 GSTM2 SMAD1 SRPX NCOA7 MAMDC2 NINL SEC31B SNX9 PARP14 MTHFR LAMB1 CCDC178 SNCA SECISBP2 OLFML3 NDRG3 WDR19 HNRNPC
NFIL3 PCDHGB7 NPIPB15 COL4A5 PPP1R1B ALDH3A2 CFB CCNB1IP1 MUSK PLA2R1 HGSNAT GLT8D2 CLIP3 ACO1 NPC2 RPL10A PHC1 BTG2 RFTN2 KCND2 AXIN2 EGFL7 VAMP8 ZSCAN21 ARRB1
LPIN1 TFDP2 CASK APOD APLP2 PLEKHO2 VPS39 PIEZO2 H2AC6 SLC2A11 CMBL FAM117B MOB3C SSBP2 FDFT1 PLPP5 LRIG3 ST8SIA1 ANO4 SPIDR LMBR1L NLGN4X KLHDC2 PPARA ABCA8
GRIK4 PAMR1 SOD2 RGS22 CALCOCO1 DENND2A TMEM80 TRANK1 BCL6 STAT2 BRD10 UST COX4I1 ACCS LONP1 CREB5 ALAD DENND11 CFH TRIM38 SERPINF1 MGST3 CASS4 DCAF11 CD302
PTPRD C1R CCN3 GOLGA8B BTN3A3 ZNF224 ZNF740 TSPAN11 SVIL ALDH2 CCDC102B VASH2 NRP2 ARHGEF3 ABHD4 CES1 COLEC12 GXYLT2 CCL7 IQGAP2 LRRC18 PRICKLE1 LPAR1 PGM5 GNS
SLC35D2 GPR68 ABCA9 SCN2A ZFY PBXIP1 MAN1C1 PDXDC1 PGA5 CDKN2B APOBEC3F SCD PCDHGA10 SLFN5 SGCD FBXL20 N4BP2L1 PDE4DIP ACKR4 EFEMP1 TNFAIP2 LRRN4CL SNAI2 ALDOC SLC11A2
BDKRB2 ASPA SFXN3 DSE CYP51A1 PARP6 CTSF CYB561A3 UBE2H PLPP3 DZIP1 GDE1 ACSS2 CYB5A SCN7A PSMB8 CARD6 UBA7 FTL ERV3-1 LUM C3 LGALS3 UBE2L6 ADGRL2
USP9Y SUMF1 SEL1L3 NSDHL EFNB3 HLA-E SAMD5 MEIS1 PRRX1 CCL2 CTSK ZMYM2 NHSL2 SH3D19 ZNF836 BHLHE40 ATP6V1G2 CYP27A1 PCDH10 F2RL1 FADS2 RUNX1T1 R3HDM2 CHI3L1 SCPEP1
GPX3 GLB1 GLDN AGXT ARMC9 TLR2 SHC3 TMEM42 BTN3A1 ZNRF1 GPNMB NYNRIN SATB1 WIPI1 HIBADH DPP4 TNFAIP3 ARMCX2 SPPL3 GAS7 SNX33 PDGFRA RPL39L

Down-regulated or lower (894):
ABCB10, ABCF2, ABHD2, ACADVL, ACTA2, ACTG1, ACTG2, ADGRG6, ADGRL4, AFTPH, AGO2, AGPAT5, AHSA1, AIMP2, AK2, ALCAM, ALDH1B1, ALG10B, ALYREF, AMIGO2, ANAPC15, ANAPC7, ANKLE2, ANKRD52, ANLN,
ANP32E, ANXA2, AP1S3, APOF, ARHGAP11A, ARHGAP11B, ARHGAP18, ARHGAP19, ARHGDIB, ARHGEF28, ARHGEF39, ARL4A, ARL6IP1, ARPC2, ARPC5, ARPC5L, ARSJ, ASF1B, ASH2L, ASPM, ATAD2, ATAD5, ATP2A2, ATP5F1B, ATP5MC1,
AUNIP, AURKA, AURKB, AXL, B3GLCT, B4GALT4, BANF1, BARD1, BAZ1B, BCAS4, BCL11B, BCL7A, BDNF, BICD2, BIRC5, BLM, BMPR1B, BORA, BRCA2, BRI3BP, BRINP3, BRIP1, BTG3, BTN2A1, BUB1,
BUB1B, BUB3, C11orf98, C12orf75, C18orf54, C2orf69, C4orf46, C5orf34, C9orf40, CALM3, CALR, CAMK4, CAP1, CASP2, CASP4, CAV2, CBL, CBX1, CCDC134, CCDC15, CCDC18, CCN2, CCNA2, CCNB1, CCNB2,
CCND1, CCNE2, CCNF, CCP110, CCSAP, CCT3, CCT4, CCT5, CCT6A, CCT7, CD274, CDC20, CDC25A, CDC25C, CDC42EP3, CDC45, CDC6, CDC7, CDCA2, CDCA3, CDCA4, CDCA5, CDCA7, CDCA8, CDCP1,
CDH13, CDH6, CDK1, CDK12, CDK2, CDK5RAP2, CDKN2C, CDKN2D, CDKN3, CDYL, CENPA, CENPE, CENPF, CENPI, CENPK, CENPL, CENPM, CENPN, CENPO, CENPP, CENPU, CENPV, CEP128, CEP135, CEP152,
CEP41, CEP55, CEP72, CEP78, CEP85, CEP89, CEP97, CHAF1A, CHAF1B, CHEK1, CHL1, CHMP7, CHST3, CIP2A, CKAP2, CKAP2L, CKAP4, CKAP5, CKS1B, CKS2, CLEC12B, CLIC1, CLN6, CLSPN, CMC2,
CNOT9, CNTRL, CNTROB, COL4A1, COPS3, COQ6, CORO1C, COTL1, CPAP, CPSF6, CPT1A, CREB3L2, CRISPLD2, CS, CSE1L, CSTF2, CTNNA1, CTNNAL1, CTPS1, CUL1, CWC25, CWF19L2, CYCS, DARS2, DBF4,
DBF4B, DBNDD2, DBR1, DCK, DCLRE1A, DCLRE1B, DDIAS, DDX11, DDX39A, DDX46, DDX56, DEK, DEPDC1, DEPDC1B, DFFA, DHDDS, DHFR, DHX33, DIAPH1, DIAPH3, DKC1, DKK1, DLAT, DLGAP5, DNA2,
DNAJB11, DNAJC9, DNER, DNMT1, DOCK2, DONSON, DROSHA, DSN1, DTL, DZIP1L, E2F1, E2F7, E2F8, EBNA1BP2, ECT2, EDIL3, EDN1, EEF1E1, EFL1, EHD4, EIF3B, EIF4A1, EIF5A2, EIF5AL1, ELAVL1,
EMC1, EME1, ENC1, ENO1, ENPP1, EPB41L3, ERCC6L, ERI1, ERLIN1, ESCO2, ESM1, ESPL1, ESYT1, ETS2, EVA1A, EXO1, EXOSC10, EXOSC3, EXOSC9, EZH2, EZR, FAF1, FAF2, FAM111B, FAM120A,
FAM167A, FAM180A, FAM216A, FANCA, FANCB, FANCD2, FANCG, FANCI, FANCM, FAT1, FBXO16, FBXO5, FEN1, FGF1, FGF5, FGL2, FIGNL1, FIRRM, FKBP4, FKBP5, FLRT3, FMN2, FN3KRP, FOSL1, FOXE1,
FOXM1, FRYL, FST, FUBP1, FUS, G2E3, GABBR2, GALNT6, GAPVD1, GCLC, GEN1, GGCT, GGH, GINS1, GINS2, GINS3, GINS4, GJD3, GLE1, GLIPR1, GMNN, GNB1, GOLIM4, GOLT1A, GOT2,
GPAM, GREM2, GRIA4, GSTCD, GTF3C2, GTPBP4, GTSE1, H2AZ1, H2AZ2, H3-7, HACD2, HAPLN1, HARS1, HAS2, HAUS2, HAUS3, HAUS6, HAUS8, HDIP1, HEATR3, HELLS, HERC4, HID1, HJURP, HMGB2,
HMGB3, HMGN2, HMMR, HNRNPAB, HNRNPDL, HNRNPF, HNRNPH1, HNRNPH3, HNRNPL, HNRNPM, HROB, HSP90B1, HSPA14, HSPB7, HSPD1, HUS1, HYLS1, ICMT, ID4, IGF2BP1, IGFBP3, IGFBP7, IL7R, ILF2, ILK,
IMPA1, INCENP, INHBA, IPO9, IQCC, IQGAP3, ITGA1, ITGA6, ITPRID2, IWS1, JPT1, JPT2, KATNAL1, KBTBD8, KCNJ8, KCNMA1, KCNQ5, KDELR2, KIAA0586, KIF11, KIF14, KIF15, KIF18A, KIF18B, KIF20A,
KIF20B, KIF22, KIF23, KIF24, KIF2C, KIF4A, KIF5B, KIFC1, KLC1, KLF10, KLF5, KLF6, KMT5A, KNL1, KNSTRN, KNTC1, KPNA2, KPNB1, LARP4B, LAS1L, LCMT2, LDHA, LIN54, LMNB1, LMNB2,
LRCH2, LRIG1, LRIG3, LRP12, LRP8, LRRC15, LRRC42, LRRC59, LRRC8C, LRRC8D, LYAR, LYG2, MACIR, MAD2L1, MANF, MAP2K1, MAP7D3, MAPRE1, MARCHF4, MASTL, MB21D2, MCAM, MCM10, MCM3, MCM3AP,
MCM4, MCM5, MCM6, MCM7, MCM8, MCMBP, MEAK7, MELK, MFSD2A, MIS18A, MIS18BP1, MKI67, MLH1, MLLT11, MMP16, MMS22L, MND1, MPP3, MRPL15, MRPL18, MRPS7, MRTO4, MSH2, MSN, MSRB3,
MT1E, MTFR2, MTHFD1, MTMR9, MYBL1, MYBL2, MYEF2, MYL12A, MYL6, MYO19, MYO7B, MYOCD, MYPN, MZT1, NAA15, NAA25, NANS, NAP1L4, NASP, NAV3, NBPF1, NCAPD2, NCAPD3, NCAPG, NCAPG2,
NCAPH, NCEH1, NDC1, NDC80, NDE1, NDEL1, NECTIN3, NEDD1, NEFM, NEGR1, NEIL3, NEK2, NEMP1, NES, NETO2, NEU3, NEURL1B, NGF, NHSL1, NIPA1, NLN, NME1, NOL9, NONO, NOP56,
NOP9, NPR2, NQO2, NRIP3, NRM, NSD2, NSMCE4A, NSUN2, NT5E, NTMT1, NUDC, NUDCD1, NUDT15, NUDT19, NUF2, NUP107, NUP153, NUP155, NUP188, NUP205, NUP214, NUP43, NUP50, NUP58, NUP85,
NUP93, NUSAP1, ODF2, ORC6, OSGEPL1, P3H2, PA2G4, PABIR2, PAICS, PARP1, PARP2, PAWR, PAX6, PBK, PCDH7, PCNA, PCSK7, PDAP1, PDCL3, PDIA4, PDIA6, PDLIM5, PEG10, PGAM5, PGK1,
PGM2, PHACTR4, PHB1, PHF19, PHKB, PIGU, PIMREG, PITRM1, PITX2, PLAU, PLAUR, PLCB4, PLEKHB2, PLIN4, PLK1, PLK4, PLP2, PMAIP1, PMVK, PNMA1, PNN, PNO1, POC1A, POFUT1, POGLUT3,
POLA2, POLD3, POLE, POLE2, POLE3, POLK, POLR1A, POLR1B, POLR1G, POLR2D, POLR3A, POLR3K, POTEF, PPFIA1, PPIL1, PPM1G, PPP1R13B, PPP2R5D, PPP4R1, PPP6R3, PPY, PRC1, PRIM1, PRMT5, PROC,
PRPF3, PRPF38B, PRPF4, PRR11, PSG5, PSMB2, PSMB3, PSMC3, PSMC3IP, PSMD13, PSMD2, PSMD7, PSME3, PSRC1, PTBP3, PTGS1, PTMA, PTTG1, PUDP, PYDC1, QDPR, QSOX2, QTRT2, R3HDM1, RAB33B,
RAB38, RAB8A, RACGAP1, RAD18, RAD21, RAD51, RAD51AP1, RAD51C, RAD54B, RAD54L, RAI1, RAN, RANBP1, RAP1GAP2, RBFA, RBL1, RBM24, RBMX, RCAN1, RCC1, RECQL, RFC2, RFC3, RFC4, RFC5,
RFLNB, RFT1, RFWD3, RFX8, RHNO1, RMI1, RNASEH2A, RNF26, RNF4, RNGTT, RPL26L1, RPN1, RPN2, RPS6KA6, RRM1, RRM2, RRP1B, RRS1, RSRC1, RTTN, RUMY2, RUVBL1, SACK1D, SAE1, SAMM50,
SAP130, SCAMP5, SCML2, SDC2, SEC14L3, SEC23B, SEMA3C, SEPHS1, SERPINA2, SERPINE1, SF3B3, SFPQ, SFXN1, SFXN2, SGO1, SGO2, SGTB, SH3TC2, SHCBP1, SKA1, SKA3, SLBP, SLC25A15, SLC25A21, SLC25A4,
SLC25A5, SLC29A1, SLC35B4, SLC43A3, SLC4A4, SLC4A8, SLTM, SMAGP, SMARCC1, SMC1A, SMC4, SMG7, SMOC1, SNAPC1, SNRPA1, SNRPB, SNRPF, SON, SORL1, SPAG1, SPAG5, SPATS2L, SPC24, SPC25, SPDL1,
SPECC1, SPESP1, SPIN4, SPRY4, SRGN, SRPK1, SRPRA, SRRM1, SRSF1, SRSF2, SRSF3, SSRP1, SSTR1, SSX2IP, STAMBPL1, STBD1, STEAP1B, STIL, STIP1, STK33, STK39, STMN1, STS, SUCO, SUSD5,
SUV39H1, SYNGAP1, TACC3, TAF5L, TANGO6, TBC1D1, TBC1D31, TBC1D3D, TCERG1, TCF19, TCHP, TCP1, TEAD1, TEX30, TFB1M, TFDP1, TGFBI, THRAP3, TICRR, TIMELESS, TIMM10, TIPE1, TK1, TM7SF3, TMEM106C,
TMPO, TMPRSS4, TMX2, TNFRSF12A, TOE1, TOMM34, TOP2A, TOP3A, TOPBP1, TOR1A, TP53RK, TPI1, TPM1, TPM3, TPX2, TRA2B, TRABD2A, TRAIP, TRIM59, TRIP13, TRMT6, TRMU, TROAP, TRPC6, TSC22D2,
TSLIG3A, TSPAN12, TSPAN2, TSR1, TTF2, TTK, TTL, TUBA1B, TUBA1C, TUBB, TUBB4B, TUBB6, TUBD1, TUBG1, TUBGCP5, TYMS, UAP1, UBAP2, UBASH3B, UBE2C, UBE2N, UBE2S, UBE2T, UBE3C, UBR7,
UGGT1, UHRF1, URB2, USB1, USP1, USP13, USP46, UTP4, VANGL1, VASP, VDAC1, VMA12, VRK1, WBP11, WDHD1, WDR1, WDR5, WDR62, WDR77, WNT16, WSB2, WWC1, WWC3, XRCC2, XRCC6,
XYLT1, YBX1, YEATS4, YRDC, YWHAG, YWHAH, ZCCHC8, ZDHHC5, ZFPM2, ZNF207, ZNF367, ZNF473, ZNF714, ZNF888, ZNF93, ZPR1, ZWILCH, ZWINT, ZYG11A
